# ACAT2

Organism: Homo sapiens
Source: Harmonizome dataset CM4AI KOLF21J CRISPRi Gene Perturbation Atlas
Set type: gene perturbation
Association: gene-gene perturbation associations by differential expression of gene A following perturbation of gene B
Measurement: gene expression by RNA-seq

acetyl-CoA acetyltransferase 2. The product of this gene is an enzyme involved in lipid metabolism, and it encodes cytosolic acetoacetyl-CoA thiolase. This gene shows complementary overlapping with the 3-prime region of the TCP1 gene in both mouse and human. These genes are encoded on opposite strands of DNA, as well as in opposite transcriptional orientation. Alternatively spliced transcript variants encoding different isoforms have been found for this gene. [provided by RefSeq, Dec 2014] (NCBI Entrez Gene Database, 39)

Increased expression (327):
AKAP3, ELMO3, PKD1L1, LMO1, BMP8A, TRIL, CSMD3, CEP295NL, LIN37, LRG1, SLC30A4, GABRA4, MYOM3, FBLN7, CA1, NDST4, CABP4, LRRTM1, COL19A1, CFHR4, GJA5, GPR75, HLF, ELF4, ZNF285,
ENPP6, COL20A1, NAPSA, NOTO, SLC5A8, AP5S1, ALOX15, FAM221B, MGARP, ITIH2, SLC22A6, HES2, UPP1, ALDH8A1, SGCZ, RNASE6, PCDHGA12, TWIST1, HOXB3, GRM1, RASGRF1, RCN2, MMRN2, MPP4, HMX1,
SP6, C9orf152, RGPD4, RLN1, F2, DPPA3, CCDC38, GMNC, ADAT3, HEPHL1, CRYGN, GNAQ, HYPK, ACOT12, SULT6B1, APOA1, OR9H1, TNFRSF11B, ST6GALNAC2, ZNF524, CCER2, ALX1, PNLIPRP2, SIM1, SPRR2E,
TMPRSS7, TMPRSS4, ENKUR, PIRT, TMEM196, TSPAN8, PCDHGA9, SULT1B1, NECTIN4, CIROZ, DNAAF19, SYT15B, LOC122526780, GREP1, MCTS2, H4C12, SMIM35, SPDYE10, ARMH2, DNAAF6, CFAP206, SPACA6, MISP3, CMKLR1, SPATA20,
PDE1B, CXCL16, CXCL14, CATSPER1, IRF8, CCDC13, MAP1LC3C, GDA, PRB2, KLHL31, SAXO1, IL15RA, ACTL8, KRTDAP, ESR1, FAS, KCNT1, BCO2, VSIG1, GATA6, STAC2, MS4A3, LTK, SHC4, ARHGAP15,
ABHD15, PP2D1, TACR2, GLI4, EXOC3L2, PIWIL1, OVGP1, ZNF471, KCNK7, SLC14A2, RBM24, OR56A1, OPRK1, PIK3IP1, LSMEM1, AQP3, AQP4, ARR3, CXCR2, FAM163A, KIFC2, FNDC8, IP6K3, SERPIND1, GNG8,
MFSD6L, NBPF8, TBPL2, GBA3, AOAH, ACSBG2, MORC1, OTOP2, C22orf15, FNDC5, MAP3K19, WFDC9, CALHM1, BCO1, UTS2R, TEX19, SPATA9, KLK4, GRIN3A, CNGB3, ZCCHC12, ZNF841, NTF4, PATE4, CNTD1,
ABCB5, RUMY3, HCK, CFAP61, F2RL2, NPFFR1, SLC47A2, SLC6A12, TMED6, NPBWR1, MAMLD1, PEBP4, HSD17B3, ABCB1, SHISA8, CYP2C8, HHIPL1, PCDHA13, ZPLD1, DNAH8, ASCL5, SUN3, IL17C, PXT1, PCDHAC1,
STRC, RERGL, KLHL10, CBFA2T3, ANPEP, GLT6D1, OR14A16, DNAH1, SLC25A45, PRAM1, SGK2, LRRC25, PLA2G5, DBX2, VMAC, NRGN, SPNS3, RAB3IL1, SAP25, TBC1D28, CARD9, CDC42EP5, ADCY4, TMPRSS13, ZBTB41,
STARD4, TGFBI, FBXL18, APOBEC3B, REEP4, EFNA1, PCDHA9, CRYL1, FRMD1, GFPT1, SIRT1, ANKRD36C, SLC4A7, KYAT3, GPR146, NCMAP, STPG4, ZNF747, FANCA, PIGF, SIAH1, CR1, IDI1, NOTCH4, PHTF1,
STK32A, GMPPB, CHST4, SMAGP, SLC2A2, KCNJ12, RAD9A, TMEM94, MYBL1, FNBP1L, COL27A1, INSIG1, NRDC, NGF, MIB1, PATJ, SETD2, SCARF1, DHCR24, EAF1, CCDC74A, HECW1, HMGCR, KCTD12, HMGCS1,
NCOA2, CDC42EP3, ANKRD28, FABP3, ZFP36L1, CUL1, ACLY, SEC24C, ACSS2, ITGA7, AKAP10, PIP5K1A, KARS1, TBC1D22B, MTREX, VPS37C, TRIM3, CD24, NAA35, HINFP, RIOK1, SEMA4A, ASB1, SMIM13, MTLN,
SGCD, GINS4, SRRT, DAPK3, MACC1, TTC39C, TRIM33, PKIB, SORD, PREX2, SEMA4G, C5, MUC4, KCND1, FBXW9, CRACDL, DENND5B, SSPN, NCR3LG1, LAPTM4B, PNMA1, BRD2, TMEM120B, GALNT18, USO1,
LYPLA2, SQLE

Decreased expression (134):
- GLRA1 (glycine receptor alpha 1)
- TCEANC (transcription elongation factor A N-terminal and central domain containing)
- TNFRSF1B (TNF receptor superfamily member 1B)
- ZFP36 (ZFP36 zinc finger CCCH-type)
- PPIP5K1 (diphosphoinositol pentakisphosphate kinase 1)
- C16orf54 (chromosome 16 open reading frame 54)
- AQP5 (aquaporin 5)
- CCK (cholecystokinin)
- F11 (coagulation factor XI)
- PABPC5 (poly(A) binding protein cytoplasmic 5)
- NRTN (neurturin)
- NACAD (NAC alpha domain containing)
- HDHD3 (haloacid dehalogenase like hydrolase domain containing 3)
- SPOCK2 (SPARC (osteonectin), cwcv and kazal like domains proteoglycan 2)
- DNAJC28 (DnaJ heat shock protein family (Hsp40) member C28)
- TMEM154 (transmembrane protein 154)
- ELAVL3 (ELAV like RNA binding protein 3)
- GNG3 (G protein subunit gamma 3)
- ZNF501 (zinc finger protein 501)
- VIPAS39 (VPS33B interacting protein, apical-basolateral polarity regulator, spe-39 homolog)
- TM6SF1 (transmembrane 6 superfamily member 1)
- PPM1M (protein phosphatase, Mg2+/Mn2+ dependent 1M)
- ZNF488 (zinc finger protein 488)
- TMEM184A (transmembrane protein 184A)
- C2orf72 (chromosome 2 open reading frame 72)
- CDH24 (cadherin 24)
- GPR20 (G protein-coupled receptor 20)
- COL8A2 (collagen type VIII alpha 2 chain)
- RASA4B (RAS p21 protein activator 4B)
- DNAI7 (dynein axonemal intermediate chain 7)
- NICN1 (nicolin 1, tubulin polyglutamylase complex subunit)
- GOLGA8K (golgin A8 family member K)
- CFD (complement factor D)
- BCL2L10 (BCL2 like 10)
- AZIN2 (antizyme inhibitor 2)
- KCNRG (potassium channel regulator)
- DPP7 (dipeptidyl peptidase 7)
- MKNK2 (MAPK interacting serine/threonine kinase 2)
- SERF1B (small EDRK-rich factor 1B)
- CYP1B1 (cytochrome P450 family 1 subfamily B member 1)
- PLK3 (polo like kinase 3)
- CD160 (CD160 molecule)
- CLCN1 (chloride voltage-gated channel 1)
- ABCA2 (ATP binding cassette subfamily A member 2)
- PTMA (prothymosin alpha)
- UBE2I (ubiquitin conjugating enzyme E2 I)
- KAT2A (lysine acetyltransferase 2A)
- PCDH18 (protocadherin 18)
- ST8SIA1 (ST8 alpha-N-acetyl-neuraminide alpha-2,8-sialyltransferase 1)
- UNC13D (unc-13 homolog D)
- CDC42EP4 (CDC42 effector protein 4)
- PLLP (plasmolipin)
- TMEM144 (transmembrane protein 144)
- CFAP46 (cilia and flagella associated protein 46)
- RILP (Rab interacting lysosomal protein)
- ZMAT1 (zinc finger matrin-type 1)
- ITPKB (inositol-trisphosphate 3-kinase B)
- FKBP7 (FKBP prolyl isomerase 7)
- NXN (nucleoredoxin)
- SS18L2 (SS18 like 2)
- LRRC45 (leucine rich repeat containing 45)
- BZW1 (basic leucine zipper and W2 domains 1)
- ARHGEF17 (Rho guanine nucleotide exchange factor 17)
- MTPN (myotrophin)
- CHD4 (chromodomain helicase DNA binding protein 4)
- COX17 (cytochrome c oxidase copper chaperone COX17)
- MSH2 (mutS homolog 2)
- EEFSEC (eukaryotic elongation factor, selenocysteine-tRNA specific)
- PTCD2 (pentatricopeptide repeat domain 2)
- KCTD21 (potassium channel tetramerization domain containing 21)
- FAM131A (family with sequence similarity 131 member A)
- GRTP1 (growth hormone regulated TBC protein 1)
- DUSP19 (dual specificity phosphatase 19)
- PPP2R2A (protein phosphatase 2 regulatory subunit Balpha)
- SPATA1 (spermatogenesis associated 1)
- STAT5A (signal transducer and activator of transcription 5A)
- NRSN2 (neurensin 2)
- USP27X (ubiquitin specific peptidase 27 X-linked)
- ENPP2 (ectonucleotide pyrophosphatase/phosphodiesterase 2)
- HEATR5B (HEAT repeat containing 5B)
- SHANK3 (SH3 and multiple ankyrin repeat domains 3)
- MAPT (microtubule associated protein tau)
- E2F2 (E2F transcription factor 2)
- ZC2HC1C (zinc finger C2HC-type containing 1C)
- HEATR5A (HEAT repeat containing 5A)
- FNDC10 (fibronectin type III domain containing 10)
- EPHA6 (EPH receptor A6)
- HIF1A (hypoxia inducible factor 1 subunit alpha)
- CENPU (centromere protein U)
- CEMIP (cell migration inducing hyaluronidase 1)
- GALNT8 (polypeptide N-acetylgalactosaminyltransferase 8)
- PDAP1 (PDGFA associated protein 1)
- CCNB1 (cyclin B1)
- RELCH (RAB11 binding and LisH domain, coiled-coil and HEAT repeat containing)
- URGCP (upregulator of cell proliferation)
- BCKDHA (branched chain keto acid dehydrogenase E1 subunit alpha)
- CASP2 (caspase 2)
- BUD31 (BUD31 spliceosome associated protein)
- ABCB9 (ATP binding cassette subfamily B member 9)
- RAD51C (RAD51 paralog C)
- WDR83OS (WD repeat domain 83 opposite strand)
- TLE5 (TLE family member 5, transcriptional modulator)
- MOCS2 (molybdenum cofactor synthesis 2)
- MGLL (monoglyceride lipase)
- ZNF764 (zinc finger protein 764)
- ARL4D (ARF like GTPase 4D)
- LAMTOR4 (late endosomal/lysosomal adaptor, MAPK and MTOR activator 4)
- AP4M1 (adaptor related protein complex 4 subunit mu 1)
- MIGA2 (mitoguardin 2)
- MT1X (metallothionein 1X)
- MEPCE (methylphosphate capping enzyme)
- TUBE1 (tubulin epsilon 1)
- FKBP11 (FKBP prolyl isomerase 11)
- KLF12 (KLF transcription factor 12)
- PYGL (glycogen phosphorylase L)
- EGLN2 (egl-9 family hypoxia inducible factor 2)
- DEGS1 (delta 4-desaturase, sphingolipid 1)
- PID1 (phosphotyrosine interaction domain containing 1)
- QSER1 (glutamine and serine rich 1)
- CADPS2 (calcium dependent secretion activator 2)
- KNOP1 (lysine rich nucleolar protein 1)
- TST (thiosulfate sulfurtransferase)
- RPL3 (ribosomal protein L3)
- KIF5A (kinesin family member 5A)
- TAF3 (TATA-box binding protein associated factor 3)
- KCTD15 (potassium channel tetramerization domain containing 15)
- TRMT2A (tRNA methyltransferase 2A)
- C1GALT1 (core 1 synthase, glycoprotein-N-acetylgalactosamine 3-beta-galactosyltransferase 1)
- LAPTM4A (lysosomal protein transmembrane 4 alpha)
- GPN3 (GPN-loop GTPase 3)
- FSD1L (fibronectin type III and SPRY domain containing 1 like)
- DHPS (deoxyhypusine synthase)
- NENF (neudesin neurotrophic factor)
- HNRNPC (heterogeneous nuclear ribonucleoprotein C)
